Organism: Homo sapiens
Source: Enrichr library Sciplex Drug Perturbation Signatures 2025
Set type: genes differentially expressed after treatment with a drug or compound
Resource: https://jaspar.elixir.no/

Up-regulated or higher (499):
CTNNA3 AREL1 TM9SF4 DCDC2 SLC25A25 SEPTIN6 SULT2B1 GATAD2A MAP3K7 SKP1 ANXA7 USP36 RPL37 ORAI2 UBR5 PPP2R1A RHOBTB3 CYRIB HOMER1 NDUFB11 TMEM164 BRWD1 B4GALT1 NOL8 MMP12
PTBP2 RPS18 TRIM37 JUP KHDC1 CRIP2 NRP1 SLC9A7 INPP4B ACTG1 CCN5 WDR59 ENAH KDM1A EIF1 GAPVD1 KCNK6 RPL27 SIPA1L1 KRT80 AURKA ASPM PKN1 GPR160 ATP9B
ATXN7 YARS1 SLC27A4 CAMSAP2 SEC63 SASH1 NEBL DNMBP APOLD1 MAP4 IFITM3 KCNK1 ZNF786 STK38 RNF24 FOXP1 SETD5 UBE2Z PLS1 VAV3 AGR3 PGPEP1 NFE2L2 CLMN CRABP2
H2AJ ENPP1 SMAD3 CELF1 ZNF710 SH3BGRL3 TOP6BL STRN SETD2 KRT8 FAM222B TGFB2 MSI2 IRF3 SFXN1 NLN CSGALNACT2 IER3 MORF4L2 TNRC6A ZC3HC1 TNFRSF21 TANK CD2AP SLC30A5
ALPK1 RNPS1 POC5 PDLIM5 TANC2 SEM1 MACC1 NRIP1 NFIA DLC1 CPQ APTX PRKD2 BICRAL PLIN3 PHF21A KDM5B NABP2 ZDHHC7 UBL4A LRMDA SHISA5 DYNC2I2 CEP170 TM7SF3
IGF1R IMPDH2 STX12 DNAJB6 SYT12 GAPDH VPS45 CDK18 ZBTB35 ELOVL6 CHST15 DYNLL2 TNPO2 FTH1 SEMA3B RAB11FIP1 NCOA3 PRCC CAP1 PNKD ZNF562 GPRC5A CAPZB UCP2 PSEN1
DNAJC22 PALS1 RBM15 MAPK6 PKIG ALDH5A1 SYTL2 LGALS3 CTSH PIP5K1A SERPINB6 GFPT1 CLDN3 UBE2H IGF2BP2 CHEK2 CCNF PARD6B EIF4B EMP2 DNAH14 KIAA1671 PIK3R3 CPE CALR
NRDC GNA12 UGDH RDX CNKSR3 ABLIM1 SGCG NDUFA2 MAP3K14 TBL1XR1 AP1S3 DHX40 SIK2 FNBP4 UNK DENND1B ATP6V1H RAB29 LAMA4 TADA3 PPP2R2A PRSS8 KMT2E FUT9 IFI27
GNL1 MARCHF7 ATP8A2 BAMBI ACTN4 NIPAL2 REEP5 REL NEK8 MRPL13 HIP1 HSH2D WWTR1 PRPF4 BAZ2B NELFCD TRERF1 RAB7A SKIL PTPN12 RPS27 IER5L PAPSS2 RUFY1 CERS4
BCL7C CTNNA1 RPS29 ASXL2 KDELR1 SPTSSB ECE1 TMEM9 DENND4A MTSS1 ERC2 ABHD17C RAB31 RPL7L1 SEPHS2 RPLP2 SH3BP5 AIG1 MYH9 ZHX2 FHIT CXXC5 RPLP0 TCEAL4 RUSC2
PTPRK MAVS COL4A5 SERINC5 MGRN1 VMP1 LITAF CSNK1A1 CBX6 UBR4 POM121C S100A10 NCKAP1 BLTP3A PAWR ESRP1 LONP2 SGPP1 SLC4A7 CCT4 HSPB1 REEP3 PGCKA1 RPL15 KIAA0319L
FBXL18 SDC1 SAMD4A GCC2 ZKSCAN1 MECOM BMERB1 ARIH1 CA4 CALML5 MINK1 MDM2 POTEF MUC1 RPL38 EEIG1 DNM1 MIDEAS SCAMP4 KRT81 PROS1 P2RX4 VCL GIPC1 RNF10
ARHGEF10L HDAC8 SRGAP1 EEF1A2 BZW1 ZMYND8 RAD51C USP24 COX5B DYM LPP MRC2 SCAF8 TPD52 WWP1 KIF1B CYP24A1 RYBP DTNA SNU13 TTC28 BABAM2 SNRPB2 USP11 MAP3K20
CLTB ELP2 SLC7A6 SERPINA3 SH3D19 OSBPL9 CBX5 MPG TEX14 DNMT3A RABGAP1L FBXO32 PARD3 BCAS3 NSUN7 CNNM4 MYADM ECPAS IRS1 NAV1 LRSAM1 TXNIP ZNF609 PBX1 ANXA6
CCND3 THADA TFDP2 NCEH1 AGPAT3 CFLAR AFF4 RAB14 BMP7 STARD7 DRAM1 ECI1 C1QTNF6 NQO1 MSL2 RBM3 ERCC1 RNF168 OSBP KDM6A NINL PSMD4 DARS1 MDK CAMK1D
NIPSNAP1 ATP2C2 FXYD3 MLXIP USP48 KRT19 MYO6 ZCCHC7 BRI3BP BCAS4 SOX4 MYOF ZNF839 TOB1 PFN1 DCLK1 ERRFI1 COA1 ABCA12 ITGA2 UTP4 TPST1 GSE1 TUBD1 MRPS21
TLK2 ITGAV SCFD1 KCNMA1 RREB1 SAMD12 RHEB LCOR ERBB4 RBM47 C2CD3 NPLOC4 CTBP2 CSK CAMTA1 DIAPH2 CDK12 LRCH1 ANP32A RPL3 LRRFIP2 RBBP8 ERP44 LSR NEDD9
CRK RPS2 PPP1R13B ANK3 EIF4EBP1 DNASE1L1 SBF2 MRTFA CRYBG1 REST SMIM44 METTL2A GSPT1 MED13L METTL5 SCD CENPB RTN3 PFKP TERF2IP MORC4 ZFP36L1 TP63 PANK3 PIK3C2A
SLC7A2 GNG12 SCMH1 MAPK10 RAD23B UBE2D3 TSTD1 PLK2 ADGRG6 PPM1F KDELR2 BCAS1 RPL5 PALLD MAX MYO1B MORC3 RHPN2 NBR1 RPS3 ZNF516 QPRT WWC3 GNAS KRT18
INSR LMTK2 ATP5MC3 RPL35A CAPN2 MBD5 TP53RK DOCK6 SMIM14 AHNAK2 PTK2 EXTL3 SIN3A FLNA DYRK1A USP3 ZNF217 RPL10A SPECC1 DAAM1 ZFP36L2 TPM4 DYNC1LI2 VKORC1

Down-regulated or lower (499):
PABPC1, CLIC4, HNRNPC, PDE7A, TMTC2, UBN2, MTPN, NCOA2, BTBD7, SOS2, KIF13A, CELSR2, NOL11, PKP4, ST8SIA6, BRD4, PICALM, MSH3, PACS1, PAPOLA, TTL, TUG1, STRBP, MAGT1, ZFR,
CD59, CREBBP, ANKRD50, CTNND2, MARK3, SSR4, TRAPPC9, MAGI3, EYA3, USP34, ITPR2, ARHGAP11B, CLSTN2, RALGAPA1, MSH2, PPM1E, HACD2, ITGB1, DHTKD1, CORO1B, COMMD10, GALNT6, GATA3, ORC5, PIBF1,
SINHCAF, ABTB2, CMIP, WDR45, ANKIB1, HACD3, BPTF, SNRNP200, CLOCK, RERG, LIMS1, PCMT1, COP1, PTGES2, FNDC3B, OSBPL10, PPDPF, STX16, XPR1, SLC24A3, KTN1, NOS1AP, PHF14, HDLBP, SLC12A2,
CADPS2, TMEM150C, KDM3B, UBTF, LAPTM4A, NCAM2, CHLSN, DIDO1, SLCO3A1, TOP1, TMPO, PTPN1, TBC1D5, LIN52, EVL, GREB1, TULP4, DENND1A, FAM20B, JMJD1C, PPP1R12A, TET2, DIP2C, NRCAM, CNOT4,
PCYOX1, TAC4, RNF216, CHD8, ESR1, ITPK1, ATP2B1, FARS2, EEA1, ADCY1, PKM, CACNG4, KAZN, AHCTF1, ROCK2, APLP2, TCERG1, TTF2, EIF4G1, R3HDM2, WWOX, PPP1R12B, SCARB2, SLC38A1, CST3,
GRB2, USP6NL, HERC4, FGF12, PCBP3, CYP20A1, PCMTD2, LYPD6, JARID2, BRCA2, DDAH1, RAD9A, GLCCI1, USP25, MKI67, NPC2, USP32, COXFA4, PIGU, GPR137C, SEC11A, TBC1D9, RABGAP1, KNTC1, RAB6A,
VAV2, RAD51B, PDIA6, ZDHHC20, ACSL3, COX8A, ABR, GINS2, SENP5, BICDL1, TOGARAM1, ATXN1, PPM1H, MAP3K1, CA12, DDB2, FMN1, TOPBP1, ANKRD17, TM9SF3, FZR1, BAZ1A, ATP2A2, FOXO1, NUP214,
RPL36, GIGYF2, GOLGA4, AGAP1, DNAJC1, WDR20, EPHA6, SLC6A4, BRIP1, TRIO, SFXN2, CDR2, LATS1, SPIDR, SNX4, TTC19, OPA3, ZC3H13, UBN1, ATAD2B, MACROD2, RAP1A, ATP1B1, NPAS3, HECW2,
TIAL1, CEP350, LDLRAD4, H1-10, CSDE1, RPL13A, NTN1, PPM1D, SPTAN1, VPS13B, TPM3, AGO3, GAN, NCOA1, ADCY9, RMND1, PPP2R2D, GOLGA2, NSD2, TM7SF2, EHMT1, SPPL2A, ZHX3, CENPP, PPM1L,
CDV3, HS6ST3, MRPL9, ITSN2, KAT6A, VPS53, NR3C1, TOP2B, CDC14A, ASH1L, TESK2, ARB2A, SCUBE2, GTF2IRD2B, MTCL2, TCF25, RASSF8, GPATCH2, IMMP2L, PTPRF, TRPM7, VPS72, UBAC1, TET3, BICD1,
HERC1, VKORC1L1, UBXN4, TNRC18, CELSR1, ESYT2, RAPGEF1, MACROH2A1, STXBP5, ZNF652, SEMA3C, EFCAB14, LAMP2, ANAPC5, ZNF638, CDK19, CAPZA1, UTRN, ATP9A, DIAPH1, ADARB1, CCSER1, TAF3, VIRMA, KDM2A,
RALGAPA2, ERCC3, SAMD4B, YWHAB, MCM9, RPL7A, PSMD6, SDK1, PRKCE, KAT6B, OSBPL1A, ACBD6, ELF2, LDHA, MICAL3, LEPROT, RNF149, MPP2, NCAPD2, HECTD4, KDM5A, PCNT, PPP2R5A, WDR33, NARS2,
TMEM131, ZFP64, YWHAZ, RPRD2, PIEZO1, PCED1B, SLC44A2, UPF1, OSBPL8, CAMKMT, LMNB1, MTDH, ARHGAP35, MBNL1, RPL32, RAB22A, NSMCE2, DHCR7, STK24, NUCKS1, TPD52L1, STARD13, MAP3K3, CADM1, ACTR2,
NCAPG2, BMPR2, INTS2, KMT2C, LLGL2, PBRM1, RPS6KB1, ESYT1, SOS1, CDK13, ELOF1, STT3B, NPDC1, FASN, MYO5C, TRIM27, RBM4, PRRC2C, RPS25, NBAS, NAP1L1, SKIC3, DDX46, DHDDS, NUP160,
CLIP1, DSTN, RNF169, BLTP2, ATXN7L1, POLDIP3, NUBP2, STX8, SMC4, BRCA1, MGA, ATF7IP, LARGE1, NSD1, VPS13A, RPN2, MAD1L1, SORT1, TRA2A, PBX3, DLG5, KMT5B, ZNF124, RNGTT, KHDRBS1,
PMEPA1, CDC42BPA, PPM1A, GTF2H1, ANKS1B, RB1CC1, LAMP1, TMBIM6, ANKLE2, CPA6, NDUFS1, ZFC3H1, PPP3CA, H3-3B, DDX50, GABPB2, SARS2, FREM2, THSD4, SSBP2, NOP58, NAA25, TFF1, TMCC1, SUCLG2,
RAB28, TAOK3, RPLP1, HSP90AA1, NHSL1, HLCS, IFI6, ARFGEF2, ITGB4, RABL6, GRN, MTHFD1L, GSK3B, TSC22D1, NOL10, PRKDC, DLG1, MON2, TPT1, CALCR, SND1, TTC3, AQR, PAFAH1B1, PTPRG,
PCCB, SULF2, HS6ST1, BCKDHB, SERBP1, TSG101, ATG4B, STYXL1, PLEC, DYNC1H1, MROH1, NEO1, BIRC6, WDFY1, LOC112694756, GPATCH2L, RACK1, PITPNC1, DCAF7, PLXNA4, CTCF, PTTG1IP, PIK3R1, TUBB, PLOD3,
SLC39A6, POLR3B, GFRA1, FCHSD2, RPL28, RPL30, PLXDC2, AKAP10, GMDS, ADNP, ODR4, SLC1A5, CLPTM1, RPS11, RBL1, SCAF11, TARBP1, MORF4L1, DDX6, GPHN, FBXL17, MALRD1, SON, AP1G1, PSMD8,
MAZ, SMYD3, SPTBN1, CERS2, AKAP9, ZZEF1, SAPCD2, TUBA1B, FRYL, HIPK1, MYBL1, ASTN2, IQGAP1, IGFBP5, HEATR6, HNRNPA1, COX6C, DPYD, HS3ST3A1, FAF1, ST6GALNAC2, LRIG1, DHX15, KATNIP

Set: MCF7 TUCIDINOSTAT 1ΜM 24H
